# wortmannin-404

Organism: Homo sapiens
Source: Enrichr library Old CMAP
Set type: genes differentially expressed after treatment with a drug or compound
Resource: http://www.broadinstitute.org/cmap/

Up-regulated or higher (100):
EFNB3, AAGAB, EIF2AK1, AMOT, RPS6KC1, HEMK2, DYRK4, TG, CLUHP3, HOXB7, OAS3, SMIM14, NMNAT2, SAG, BTN2A3P, CD82, RARG, CYP46A1, TCP11, PLIN2, CCPG1, RAB3B, PCDHGA3, COPG2IT1, EDDM3A,
HAP1, EVPL, HMX1, DCC, PRSS3, TBC1D22A, OR52A1, LAPTM5, TYMP, NFATC4, MINK1, RAB4B, RNASE3, PARVA, LLGL1, ZNF335, TRIM23, GLRA2, PHLDB1, RUNDC3A, DGCR11, DYSF, PRF1, SPART, ARSA,
HLA-DOA, TRPM2, KLHL28, TGM5, USF2, TRMT2A, CIITA, MYRF, STOML1, FXYD1, LILRB5, CEACAM1, TMEM63A, NUP160, LMTK2, SIRPA, MIR9-1HG, MS4A1, AQP3, BMP15, ADH6, SLC8B1, L3MBTL1, MST1, CAV3,
STAT6, MAS1, PTGDS, SLC45A2, FGL1, INA, EML3, SLC22A14, AQP1, UTY, GJC1, DHX57, MAST2, RSPH6A, RGSL1, FOSL2, CHD2, LIMS2, USH1C, HOXC5, IFNA4, RASL11B, EFEMP2, VARS1, GOSR2

Down-regulated or lower (100):
- BRINP2 (BMP/retinoic acid inducible neural specific 2)
- RAB8B (RAB8B, member RAS oncogene family)
- FANCF (FA complementation group F)
- ERN2 (endoplasmic reticulum to nucleus signaling 2)
- PGBD5 (piggyBac transposable element derived 5)
- PPRC1 (PPARG related coactivator 1)
- ABHD3 (abhydrolase domain containing 3, phospholipase)
- ZFHX2 (zinc finger homeobox 2)
- FOXRED2 (FAD dependent oxidoreductase domain containing 2)
- PPP1R26 (protein phosphatase 1 regulatory subunit 26)
- CDKN2D (cyclin dependent kinase inhibitor 2D)
- DBR1 (debranching RNA lariats 1)
- PCDHB6 (protocadherin beta 6)
- ERF (ETS2 repressor factor)
- GMEB1 (glucocorticoid modulatory element binding protein 1)
- LGMN (legumain)
- ROPN1B (rhophilin associated tail protein 1B)
- SLC17A4 (solute carrier family 17 member 4)
- CLDN17 (claudin 17)
- GTF2F2 (general transcription factor IIF subunit 2)
- LINC00574 (long independently transcribed non-coding RNA 574)
- ZNF394 (zinc finger protein 394)
- SERPINB2 (serpin family B member 2)
- ZNF446 (zinc finger protein 446)
- PARP8 (poly(ADP-ribose) polymerase family member 8)
- TH (tyrosine hydroxylase)
- RAD54L (RAD54 like)
- LOC100288413
- MMP17 (matrix metallopeptidase 17)
- AIRIM (AFG2 interacting ribosome maturation factor)
- TIMM22 (translocase of inner mitochondrial membrane 22)
- CRY1 (cryptochrome circadian regulator 1)
- MYBL2 (MYB proto-oncogene like 2)
- PFAS (phosphoribosylformylglycinamidine synthase)
- SLC9A1 (solute carrier family 9 member A1)
- SAP30L-AS1 (SAP30L and GALNT10 antisense RNA 1)
- CA11 (carbonic anhydrase 11 (inactive))
- GMIP (GEM interacting protein)
- OR7A17 (olfactory receptor family 7 subfamily A member 17)
- UBXN2B (UBX domain protein 2B)
- GATB (glutamyl-tRNA amidotransferase subunit B)
- VPS39 (VPS39 subunit of HOPS complex)
- WWC2 (WW and C2 domain containing 2)
- MX1 (MX dynamin like GTPase 1)
- CRYBB2P1 (crystallin beta B2 pseudogene 1)
- CEP72 (centrosomal protein 72)
- KCNK5 (potassium two pore domain channel subfamily K member 5)
- PDZD8 (PDZ domain containing 8)
- TJP2 (tight junction protein 2)
- KIR2DL5A (killer cell immunoglobulin like receptor, two Ig domains and long cytoplasmic tail 5A)
- CTC1 (CST telomere replication complex component 1)
- TRMT13 (tRNA methyltransferase 13)
- PRMT3 (protein arginine methyltransferase 3)
- PCOTH (prostate and testis expressed opposite C1QTNF9B and MIPEP)
- DOK3 (docking protein 3)
- TGFB1I1 (transforming growth factor beta 1 induced transcript 1)
- INPP5F (inositol polyphosphate-5-phosphatase F)
- ZNF468 (zinc finger protein 468)
- GPALPP1 (GPALPP motifs containing 1)
- ALDH2 (aldehyde dehydrogenase 2 family member)
- LOC100288671
- CEP97 (centrosomal protein 97)
- RNF186 (ring finger protein 186)
- SLC29A2 (solute carrier family 29 member 2)
- FGFBP1 (fibroblast growth factor binding protein 1)
- CBX8 (chromobox 8)
- TEDC2 (tubulin epsilon and delta complex 2)
- EYA3 (EYA transcriptional coactivator and phosphatase 3)
- H2AC17 (H2A clustered histone 17)
- SEMA4D (semaphorin 4D)
- ZC4H2 (zinc finger C4H2-type containing)
- HEATR3 (HEAT repeat containing 3)
- KIF20B (kinesin family member 20B)
- ZNF34 (zinc finger protein 34)
- ANKRD40 (ankyrin repeat domain 40)
- FAM3C (FAM3 metabolism regulating signaling molecule C)
- KBTBD4 (kelch repeat and BTB domain containing 4)
- MXRA7 (matrix remodeling associated 7)
- TRAPPC11 (trafficking protein particle complex subunit 11)
- TMEM40 (transmembrane protein 40)
- GPR19 (G protein-coupled receptor 19)
- LMTK1 (lemur tail kinase 1)
- HIRIP3 (HIRA interacting protein 3)
- ZFP36 (ZFP36 zinc finger CCCH-type)
- TSPAN32 (tetraspanin 32)
- WDR46 (WD repeat domain 46)
- CHN1 (chimerin 1)
- EFNA1 (ephrin A1)
- OLFML2A (olfactomedin like 2A)
- CST6 (cystatin E/M)
- DAGLA (diacylglycerol lipase alpha)
- NES (nestin)
- TRAPPC12 (trafficking protein particle complex subunit 12)
- LTBP3 (latent transforming growth factor beta binding protein 3)
- TCEA2 (transcription elongation factor A2)
- TBXT (T-box transcription factor T)
- GRWD1 (glutamate rich WD repeat containing 1)
- MXD3 (MAX dimerization protein 3)
- ADM2 (adrenomedullin 2)
- ABCA11P (ATP binding cassette subfamily A member 11, pseudogene)
